Bone Marrow Peri-Vascular Stromal GSE89811 1
Mus musculus, Enrichr library RNAseq Automatic GEO Signatures Mouse

Study: GSE89811
Set type: genes differentially expressed between conditions of a GEO RNA-seq study

Up-regulated or higher (250):
2900026A02Rik, 4930523C07Rik, 9930111J21Rik2, Abcc9, Abr, Acss1, Acta2, Adamts12, Adamtsl1, Adcy6, Adss1, Agfg2, Agtr1a, Akap6, Apold1, Arhgef2, Arrdc3, Art3, Asb2, Atf3, Atp1a2, Atp1b2, Atp2a3, Bcam, Bcr,
Bmpr1b, Btbd3, Btg2, Cap2, Capg, Carhsp1, Casq2, Casz1, Cav1, Ccrl2, Cd300lg, Cnn1, Col4a3, Col4a4, Col4a5, Cox4i2, Coxfa4l2, Cpm, Crhr2, Crip1, Crispld2, Cspg4, Csrnp1, Csrp1, Csrp2,
Cystm1, Depp1, Dgkb, Dgkd, Dgkh, Dgkz, Dock11, Dock6, Ednrb, Egflam, Egr2, Ehd4, Elovl5, Emcn, Endod1, Entpd1, Epb41l1, Esam, Ets2, F2r, Fgf1, Filip1, Fosb, Fosl2, Frmpd4,
Fry, Gcnt2, Gem, Gimap7, Gja4, Gjc1, Glo1-ps, Got1, Gpcpd1, Gpi1, Gpr20, Gucy1a1, Gucy1a2, Gucy1b1, H2-M9, Higd1b, Hrk, Hspa12a, Hspa2, Icos, Id1, Ier2, Ifi203, Igkv6-17, Iglc1,
Iglv2, Il13ra1, Il2ra, Inhba, Inpp4b, Irag1, Itga7, Itga8, Itih3, Itih4, Kank1, Kcna5, Kcnab1, Kcnj8, Kcnmb1, Klhl23, Klrc1, Klrk1, Ky, Lgi1, Lin7a, Lmod1, Lnx2, Mafk, Map2,
Map3k20, Mapre2, Mef2c, Mef2d, Mfge8, Mgat4a, Mpp2, Msn, Mtus1, Mustn1, Mybpc1, Myh11, Myl9, Myo1e, Myocd, Myom1, Ncf2, Ncr1, Neu2, Nfkbiz, Niban1, Npy1r, Nr4a1, Nr4a2, Nrarp,
Nrip2, Olfml2a, Or51e1, Or51e2, Osbpl3, P2rx1, Pacsin2, Parm1, Pcp4l1, Pcsk1, Pde3a, Pde4b, Pdlim3, Pear1, Perp, Phlda1, Phtf2, Pip5k1b, Pitpnm3, Plat, Plekhg3, Plin4, Pln, Pnpla2, Ppm1l,
Ppp1cb, Ppp1r12a, Ppp1r12b, Prdm16, Prkar1b, Prkcd, Cap1, Pygm, Rab37, Rasd1, Rasgef1b, Rasl12, Rbpms2, Rcan2, Rcsd1, Reep1, Rgs4, Rsad2, Septin5, Septin9, Serpini1, Sft2d2, Sh3kbp1, Shmt2, Sipa1,
Slc11a1, Slc22a3, Slc25a12, Slc25a25, Slc38a11, Slc4a11, Slmap, Smim5, Sncg, Snrk, Sorbs1, Sorbs2, Sorl1, Sparcl1, Spint2, Spmip4, Stac, Stk38l, Stom, Susd5, Sv2a, Synpo2, Syt15, Tagln, Tbc1d1,
Tbx20, Tet3, Tlcd5, Tm4sf1, Tmc5, Tmem204, Tmem255b, Tnfaip8, Tpm2, Trak2, Trim36, Trp53inp2, Tspan15, Tspan2, Ttc22, Uaca, Uba2, Utrn, Vps37b, Vtn, Wasf3, Xirp1, Zfhx3, Zfp612, Zyx

Down-regulated or lower (248):
9930012K11Rik Abcc6 Abhd12 Abhd15 Abi3bp Ackr4 Acvr1 Acvr2a Adam12 Adamts5 Adgrf5 Adgrl2 Adipoq Agt Ahcyl2 Ak1 Akr1c19 Aldh1a3 Aldh7a1 Amy1 Angpt1 Angpt4 Angptl4 Antxr1 Apoe
Ar Arhgap28 Arrdc4 B3gnt9 Baiap2 Bgn Bicc1 Bmp4 Bmp6 C1ra C6 Cbln1 Cbr1b Cbr3 Ccn5 Cd1d1 Cd302 Cdc42ep1 Cdh11 Cdh2 Cebpa Chrdl1 Cldn1 Clec14a Clmp
Clu Col6a5 Colec12 Cp Cpq Cpxm1 Crocc2 Csf1 Ctnnd1 Ctsk Ctsl Cx3cl1 Cxcl12 Cxcl14 Cyp2j6 Dclk1 Deptor Dpep1 Dse Eda Efemp1 Efemp2 Efna5 Egfr Lbp
Emc2 Emilin1 Emp1 Emp2 Enpp5 Epdr1 Ergic3 Esm1 Eva1a Exoc3l4 Eya1 Fads1 Fat4 Fbln1 Fbln5 Fgd6 Fgf7 Fgfr2 Fhl2 Fmo1 Fut8 Fzd1 Gas6 Ggh Ggt5
Ghr Gmds Gpm6b Gpr88 Gprin3 Gpx8 H2-Q10 H2-T22 Heph Hivep3 Hmgcll1 Hp Hsd17b7 Hyal2 Ibsp Imp3 Iigp1c Il15 Impact Irs1 Irx3 Islr Ism1 Itga11 Kcnk2
Kctd11 Kctd12 Kitl Kng1 Kng2 Lama1 Lfng Lhfpl2 Lima1 Limch1 Loxl1 Lrrk1 Ltbp2 Ltbp3 Man1a Man2b2 Maob Marcks Mdk Mgst1 Mme Mmp23 Mpdz Mrgpre Ms4a4d
Mtarc1 Mycbp2 Ndnf Negr1 Nek6 Nkd2 Nnmt Nol3 Npr2 Nsg1 Nxf2 Ogn Olfml2b Olfml3 Pam Pappa Pcdhb9 Pcdhga8 Pcdhgb2 Pcsk5 Pdzrn4 Pgs1 Pld3 Plekhf1 Plppr3
Pltp Plxdc2 Plxna2 Podnl1 Porcn Prdx4 Pros1 Prr16 Ptchd4 Ptgfr Ptprm Ptx3 Pxdc1 Rab34 Rai14 Rai2 Rbp1 Rftn1 Rgcc Rhod Rnf125 Rspo2 Rspo3 Runx1 S100a16
S1pr1 Samhd1 Scara3 Serpina3g Serping1 Sfrp1 Sfrp4 Sfrp5 Sfxn2 Shroom3 Slc1a3 Slc52a3 Slc5a3 Smo Sned1 Snx33 Sphk1 Spon1 Spsb1 Srpx Srpx2 St3gal1 St3gal6 St6galnac4 Sulf1
Sult1a1 Suox Syt6 Tbl2 Tecrl Tgfbr3 Tlcd2 Tle2 Tln2 Tmem176a Tmem254 Tnc Tnfrsf19 Tpbg Trf Trpa1 Vcam1 Vegfc Vezt Vit Wdr86 Wif1 Zfhx4
